H2AB3
Homo sapiens, Harmonizome dataset CM4AI KOLF21J CRISPRi Gene Perturbation Atlas

H2A.B variant histone 3 (NCBI Entrez Gene Database, 83740)

Set type: gene perturbation
Association: gene-gene perturbation associations by differential expression of gene A following perturbation of gene B
Measurement: gene expression by RNA-seq

Increased expression (253):
MGARP, SACK1A, SH3TC2, SCEL, SHISA3, BTK, SLC23A1, ASB11, PIK3R6, C6orf58, ABTB1, GATA4, PRDM7, LRRN4CL, GABRR1, LTF, OCM2, EBLN1, CPNE8-AS1, LY6G6C, TMEM150B, FOLR3, SCGB1A1, LTB, CPB2,
TDRD9, USP50, SLC6A18, PVRIG, SERPINA11, COLEC10, FPR1, FAM153A, PRICKLE4, KRT20, NANOS2, PCDHB8, CDH5, XPNPEP2, TRIM10, AZGP1, KCNJ1, HLA-DRB5, OR51A7, CRH, CRX, DLX4, GNRH2, C1GALT1C1L, MISP,
ALPG, TNFRSF9, RFPL2, F2, TNC, ADH1A, MYCT1, ARSF, SP7, SLC39A5, SLC9C2, CRYGC, CIMIP7, PNMA8B, SEPTIN14, ALDOB, RAG1, LTB4R2, CLDN14, LOC124906892, ADGRG7, DUSP8, DNAAF1, H1-6, H3-5,
RHEX, EZHIP, GARIN1A, CFAP100, CABCOCO1, CALHM5, CLXN, CBLIF, CCDC198, DERPC, TMIGD1, CEACAM5, MIP, SLC45A2, MYH13, NHLRC4, MSX1, IL31RA, TRIM63, GGT6, MTNR1B, FOXD1, MC1R, MYOT, OR1C1,
RAB36, IMPG2, TBX10, DLK2, GPR85, STARD6, TSPO2, CNTFR, PIWIL3, COX7A1, ATOH1, MAB21L2, SEC14L3, MAP3K19, FGF10, KCNV1, ITPKA, BIN2, CIB1, CLRN2, LYZL1, SLX1A, KRT15, PLA2G12B, SYNGR4,
POTEJ, KLHL41, CCDC27, ODF1, CYBB, IL12A, PRSS50, FNDC8, DMBT1, PCDHGA3, VWA3B, MS4A7, ISL2, NUTM2A, MAMLD1, HHATL, TMEM31, HEPACAM, RASGRF1, HLA-G, KCNA1, OR56A3, ARSH, APLNR, BTG4,
LRRC24, CFP, NMUR2, ITGAM, PLEKHS1, EDN3, C1orf105, TPPP2, GPR62, ADORA3, LPA, GALNT5, ASCL1, SLC38A8, CCNI2, ASCL5, LOXL4, TNR, NXF2B, SLC22A9, CALCA, UFSP1, LOX, CD1D, CBFA2T3,
GPRASP3, CPLX1, SCN8A, NEU1, DOCK8, TPRA1, TP53TG5, GIT1, ATP10B, TNFAIP8, KIF1C, DNAJB5, NPAT, PRICKLE3, H2BC10, VPS53, TFB1M, SELENOS, HECA, INTS2, ZBTB39, SCARA5, KLHL34, GPR78, IL17D,
ATP8B4, COL28A1, PAG1, PJVK, LRRC69, MAP4K5, EIF4G1, C11orf96, DEFB131B, TAS2R31, RELN, POU5F1, INPPL1, NDUFA6, FBH1, FAAH, KCTD5, LGALS14, GK5, UBAP1, AQP7, PSKH2, PBK, TNPO1, VPS4A,
RHEB, F2R, TUSC1, VDAC3, UBA2, PRRC2A, HIP1, SACK1G, TYMP, DYNC1LI2, DDA1, HK2, PMS2, DENND5A, TRIP11, METTL27, BTBD2, ZXDC, ZNF598, IGBP1, NCKAP5, FAM222B, NHP2, ABCC10, MPHOSPH8,
FSBP, KHK, TLCD1

Decreased expression (121):
C1orf53 RGL4 RTBDN LRRC56 BATF2 PRSS51 KRT17 CXCL16 A3GALT2 MR1 HSPB6 LCT TSGA10IP FZD1 MEOX2 PRDM16 FAM167B PARP3 STKLD1 LGALS4 SLC10A4 SIX1 KLHL35 TMEM213 FRMPD2
SYCP2 DPRX SPDYE16 GUCY1A1 CRYBA1 LRRC8C-DT NOTO ITGB7 TTC22 F5 GSDMA ABHD15 GJC2 RNF214 PANK4 CDC5L HLA-E DMAC1 CIRSR PCDHB15 WNT9A PATL2 MON1A GTF2IRD2 UBR5
TMEM134 TESC SMARCAD1 TSPAN17 TRUB2 KLHL32 SMAP1 PTPRZ1 APBB3 FZD9 MMP21 CYCS PSTK IRF2BP1 KLHL14 RFTN2 NEFH HEXIM2 DDX60 PELO ZFP91 HES4 LYG1 SIPA1L1 CRYZL2P-SEC16B
CA9 ATPAF2 IFI35 ZC3H11A MAGEA4 RAPSN NEDD1 NDUFAB1 SDS SCAMP1 RAB3A RPS6KL1 CTSB CTTNBP2 FAM184B ERCC8 KRABD3 VPS37A SDF2L1 B3GAT3 AURKC PLPPR1 CHODL XIAP ATP5ME
SCFD2 ZC3H6 PFN2 SNCAIP MPND TTC1 SLC5A3 RUNDC3A GABBR2 SUB1 C12orf76 PPP1CB RPL18A DPH6 RAB25 RIGI PLA2G15 DNAI1 IPO9 WSCD1 UBR2
